Meloxicam-33 mg/kg in Corn Oil-Rat-Kidney-3d
Rattus norvegicus, Enrichr library DrugMatrix

Set type: genes differentially expressed in rat or human cells and tissues after a compound
Resource: https://ntp.niehs.nih.gov/drugmatrix/

Up-regulated or higher (265):
Aadat, Abi1, Abt1, Acyp1, Agrn, Aif1, Ak4, Akr1b1, Akr7a3, Ankrd13c, Anxa1, Anxa5, Apoo, Araf, Arf4, Arhgdib, Atp5mc2, Atp6ap2, Atp6v1f, Bckdhb, Btf3, Bzw1, C1qa, C1qb, C1qbp,
C1qc, C2cd5, Calm2, Ccl6, Ccr5, Cd74, Cdc42, Cdkn1c, Cdo1, Cela1, Cfl1, Chmp5, Chmp6, Cib1, Clcnka, Clns1a, Clta, Cnn3, Col4a1, Cp, Cpq, Cr1l, Cryab, Csrp1, Cstb,
Ctsh, Ctsl, Ctss, Cxcl10, Cxcl11, Cxcl12, Dcn, Ddi2, Ddit4l, Derl1, Diaph1, Dis3l, Dnaja2, Dpm2, Dpys, Dync1i2, Dynll1, Eif2s2, Eif4a1, Emc3, Enpep, Epcam, Eps8, Erlin1, Esd,
Etnk1, Fam111a, Fam180a, Fbxo9, Fcgr3a, Fcgrt, Fkbp5, Fxyd2, G3bp2, Gbe1, Gclm, Gda, Gdi2, Glul, Gnpnat1, Gstp1, Gucy1b2, Hadh, Herpud1, Hif1a, Hk1, Hnrnpk, Ifngr1, Immt, Irf1,
Irf2bpl, Irf7, Itpa, Itprid2, Ivns1abp, Kdelr2, Klf9, Klk1b3, Kmt2e, Kmt5a, Ldha, Ldhal1, Lgals3bp, Lgals8, Lilrb4, Lmbrd1, LOC100910973, LOC103690178, LOC690109, Loxl1, Ltap1, Lypla2, Lyz2, Macroh2a1, Mal2,
Mdh2, Mepce, Mgp, Mif, Mrpl43, Mrps30, Mtch2, Mtmr11, Myh9, Ndfip1, Ndufa3, Ndufb8, Ndufv2, Nek7, Nifk, Ninj1, Nme2, Nprl2, Nupr1, Oas1k, Osbpl9, Osgin1, Pacsin2, Pcolce, Pdlim4,
Pex5, Pgam1, Pgcka1, Picalm, Plod2, Pnrc2, Polr2g, Ppp1r1a, Ppp1r1b, Ppp2cb, Prdx2, Psma5, Psma6, Psmb10, Psmb9, Psme1, Psme2, Ptges, Ptpn6, Pttg1ip, Rab11a, Rab29, Rack1, Rapgef5, Rarres2,
Rbbp7, Rbis, Rfc1, RGD1561181, RGD1565157, Rita1, Rnaset2, Rnls, Rpl10, Rpl23, Rpl29, Rpl35a, Rpl6, Rps10, Rps11, Rps3a, Rps8, RT1-Da, Rwdd4, S100a4, S100a9, Sae1, Samd9, Scmh1, Sdcbp,
Selenof, Selenow, Shisa5, Slc38a2, Slc38a3, Slc39a13, Slc45a3, Slc7a12, Slco1a1, Snrpel1, Snw1, Spcs3, Spon1, Spp1, Srsf5, St3gal6, Stat3, Stmn1, Stn1, Stt3b, Stx7, Sub1, Sult1c2a, Tagln2, Tceal9,
Tcp1, Tgoln2, Thap4, Timm8a1, Tmed7, Tmed9, Tmem176a, Tmem252, Tmem50a, Tmub1, Tnf, Tpm4, Tpt1, Trap1, Tsc22d2, Tsc22d3, Tsc22d4, Tspan12, Tyrobp, Uba2, Ube2b, Ubl3, Ugdh, Umod, Uqcrc2,
Urod, Use1, Usp18, Vamp4, Vdac3, Vegfa, Vim, Vmp1, Wbp1l, Wls, Xpo1, Ywhah, Zfand6, Zfp746, Zfx

Down-regulated or lower (335):
Abhd14b, Abhd17c, Acaa1b, Acaa2, Acadm, Acox1, Acsl4, Acsm2, Acta2, Acy1, Adh1c, Adora3, Agxt2, Ahcy, Ak3, Akr1a1, Ankrd10, Anpep, Apcs, Apoe, Arpc1a, Atp1b1, Atp5f1a, Atp5f1c, Atp5mc1,
Atp5mc3, Atp5po, Atp6v1c1, Banf1, Bex3, Bkgd, Bola3, Bri3, Bsg, C13h1orf115, C18h18orf32, Calb1, Calml4, Capn15, Cbs, Ccdc126, Ccdc47, Cd63, Cdhr5, Chst10, Cisd1, Cisd3, Clp1, Clpx, Cltrn,
Cmbl, Coa5, Comt, Copb2, Coprs, Cops6, Cops9, Cotl1, Cox14, Cox7b, Crat, Crtap, Crym, Cryz, Ctbp1, Ctdsp1, Cubn, Cul3, Cwc27, Cyb5a, Cycs, Dapk1, Dcxr, Ddc, Defb1,
Degs1, Dgkg, Dhrs3, Dio1, Dlg1, Dnpep, Dpp7, Dram2, Dusp2, Eci3, Egf, Ehd1, Ehhadh, Ei24, Ephx2, Espn, Ethe1, Faap24, Fads1, Fahd2a, Fam20c, Fam98a, Fbp1, Fbxw11, Fbxw5,
Fibp, Fmc1, Fmo1, Fn3k, Folr1, Fos, Fuom, G0s2, G6pc1, Gal, Galnt11, Gatm, Get4, Ggh, Ghdc, Git2, Glb1, Gldc, Glmp, Glod5, Glyatl2, Gnptg, Golga5, Gprc5c, Gpx3,
Grhpr, Gsr, Gsta2, Gsta3, Gstt3, Haao, Hadhb, Hao2, Hexa, Hmga2, Hrg, Hspa8, Hspe1, Htra1, Iah1, Idh3g, Igfbp5, Igsf11, Imp3, Inhbe, Inmt, Inpp5b, Itm2c, Jun, Kcna2,
Kgd4, Khk, Kifc1, Klc4, Pnp, Krt7, Lamp1, Laptm4b, LOC302085, LOC685548, Lrp2, Lrpap1, Lsm10, Luc7l2, Macrod1, Maf, Manba, Map2k5, Mbd3, Mcrip2, Me1, Med1, Mesd, Mgat3, Mgat4b,
Mgst1, Mmp2, Mpc1, Mpp1, Mpst, Mrfap1, Mrpl16, Mrpl28, Mrps16, Mrps23, Mrps5, Mrps7, Msmo1, Msrb1, Mtarc2, Mtmr6, Nap1l4, Napg, Ncbp1, Ndrg1, Ndufa5, Ndufaf8, Ndufs7, Nipsnap1, Nit1,
Nit2, Nlgn2, Nptxr, Nrep, Nudt16l1, Odc1, Oxa1l, Pabir1, Pah, Papss1, Pbld1, Pck1, Pdcd6ip, Pecr, Perp, Pgap6, Pgk1, Pgrmc1, Pkig, Pklr, Plekhb2, Pllp, Podxl, Popdc2, Ppp4r3a,
Prelid1, Prmt2ip, Proc, Prodh2, Prph, Prpsap2, Prxl2b, Psmb7, Psmd4, Psph, Pth2r, PTHR1, Pyroxd2, Rab2b, Rai14, Rbm8a, Ren, Retsat, Rexo2, Rhcg, Rida, Rnf10, Rnf128, Rnf5, Rpl12,
Rps17, Rps19, Rtl8a, Rybp, S100a16, Samm50, Sar1b, Sars1, Sat2, Sc5d, Scamp2, Sccpdh, Scn4a, Scnm1, Scoc, Sdhb, Sec24b, Selenbp1, Selenop, Sephs2, Serf2, Sert1, Sesn1, Shb, Slc16a1,
Slc17a5, Slc19a1, Slc22a1, Slc22a18, Slc22a2, Slc25a3, Slc25a36, Slc27a2, Slc29a3, Slc2a5, Slc37a4, Slc3a1, Slc3a2, Slc4a4, Slc66a2, Slc6a18, Slc6a8, Slc7a7, Smad5, Smco4, Snx6, Sparc, Spp2, Sptbn1, Stradb,
Suclg1, Sumo3, Tacr1, Taf4, Taldo1, Tcea3, Tff3, Thnsl2, Timm17a, Tmed10, Tmem126a, Tmem14c, Tmem150a, Tmem256, Tmem41a, Tollip, Tpcn1, Trim28, Trim35, Tst, Tuba1b, Tubb4b, Txn1, Uap1l1, UGT1A6,
Upb1, Uso1, Vdac2, Vps51, Wbp2, Wdr18, Wdr83os, Xylb, Zfp36l1, Zfp469
